CPC002 VCAP 24H-puromycin hydrochloride-10.0
Homo sapiens, Enrichr library LINCS L1000 Chem Pert

Set type: genes differentially expressed after treatment with a drug or compound
Resource: https://clue.io/

Up-regulated or higher (158):
AASS, ABCA2, ADAM23, ADAMTS8, ADAMTSL3, ADH5, ADRA2C, AK2, AKAP8L, ALDH7A1, ANK1, ANKRA2, APOE, ARFRP1, ARID1A, ASPN, ATN1, BAIAP2, BATF, BFSP2, BMP7, BSPRY, C2CD2L, C5, CACNA2D3,
CALM3, CALU, CAP1, CASP6, CBLL1, CCL25, CD40, CDIPT, CFAP45, CLEC16A, CLPX, CMC2, CNKSR1, CNTN1, COL11A2, COL1A1, COPS7A, COQ8A, COQ8B, CRAT, CRISP1, CRNKL1, CSTF2, CTAGE11P, CTF1,
CYLD, CYP2J2, DBH, DCTN5, DCUN1D4, DENND5B, DICER1, DIXDC1, DNAH9, DPYSL4, DSG2, DTNA, DUSP10, EHD1, EIF2D, EIF4EBP2, ENSA, EOLA1, EPOR, ERG, EZH1, FGA, FOSL2, FOXF1, GALNT3,
GIT2, GLRX3, GNA15, GNG13, GOLGB1, GOSR1, GRID2, GTF2F1, GYPA, HAVCR1, HCRT, HEMK1, HERC6, HIGD1B, HINT1, HNF4G, HOXB8, HS6ST1, HSD17B11, HSP90B1, HSPH1, HTR3A, ICOS, IDH2, IKBKB,
INVS, ISL1, ITGA10, ITGA8, JAK3, KCNK1, KDM4A, KIF15, KLHL21, KNG1, LOXL1, MELK, MPC2, MPIG6B, MRPL11, MVB12B, NAXD, NHLRC2, NOX4, NPEPL1, NPRL3, NREP, OAS2, PDLIM4, PHGDH,
PKP3, PNMA2, PPARG, PPP1CC, PRKAG2, PRKCQ, PTK2B, QKI, RFC5, RHOV, RITA1, RNF34, RPA1, RREB1, RTCB, S100A13, SLC19A4P, SMARCD2, SOX11, SPACA9, SPR, STIMATE, TAF4, TAX1BP1, TBC1D1,
TGFB2, UBE3B, VWA7, WASHC3, WWC2, ZNF329, ZNF512B, ZNF586

Down-regulated or lower (273):
CAPN6, MYBL2, ABI2, SENP6, TRAM2, GLP1R, MYL9, ANXA2P3, CDKL5, CDKL3, ACTB, LAGE3, PPP2R5D, ABCE1, ARHGDIB, ARFGEF1, PRKACA, IDH2, GABRR2, LSR, LYRM1, COPB2, FRAT1, CALU, FN1,
GMPR2, PSME2, GPR161, CTAG2, MAPKAPK2, ELF4, CTNNA1, IFT122, DAXX, ARMH3, CAPN2, NT5DC2, ZC2HC1C, CHKB, ZNF821, TRAPPC6A, ZNF148, EIF3H, GRB14, GTF2A2, BABAM2, ASB1, CD84, PROS1, MIR9-1HG,
CD14, NUS1P3, CES3, AEBP1, AMIGO2, TIMM17B, COL4A6, STC1, GPRC5B, CALY, ACSL5, CCNG1, ATP6V0A1, SMNDC1, ASGR2, CDC14A, BAD, TJP1, BMPR1A, HPGDS, BAHCC1, AMH, CGA, NRIP1, BCKDHB,
FRAT2, DYNC1LI2, CD6, ADGRB3, AURKA, CD47, PGRMC1, DDX3X, C7, YRDC, ABHD2, MACF1, PAFAH1B3, ARMC8, H2AC6, EVA1B, MAP1LC3B, HROB, CBX8, CFLAR, GFI1B, ADAM5, FUBP1, CD86, FGF18,
PLCB3, H6PD, ZNF862, FCGRT, NIBAN1, SNTB2, DDX17, FOLH1, GUCY1A2, AFF1, NUP210, CASC3, GAP43, ZMYM2, H2AC8, FANCI, HR44, GRM8, AKR1C1, PAICS, ARHGEF10, GFRA3, PPIA, ANTXR1, PIP4K2B,
DEPP1, KARS1, IPO7, ZSCAN2, CD40, KANSL1L, AMD1, GABPB1, IDH1, BID, GJD2, CCT5, DOCK6, CDC25A, HIF1A, FUT2, RMDN3, ATP2A3, MAPK9, DCAKD, AGK, AGFG1, ARHGAP26, PLEKHH3, KYAT3,
ACTR5, ATP2C1, HMGCS1, ARL2BP, DIMT1, ANAPC5, BAZ2A, PLA2G15, RECK, H2BC5, EGFR, BTN3A1, BMP1, APAF1, HNRNPL, AGRN, EED, CASP10, OXCT1, ADAMTS7, ASNS, STAT5B, KRT85, PPFIBP2, KCNJ14,
DEGS1, RPN1, FERMT2, BCL6, KLK13, GPATCH3, NFKB2, COL5A1, CDC42, DUSP3, ALPG, ME2, CHIC2, EPS8L2, GCAT, NSUN7, KIFBP, HNRNPC, ELK4, GORASP2, ATP8B4, BTF3P11, CCR4, GRK3, AP4S1,
TARBP1, CLDN9, ACOT13, ACOT7, CYRIB, CIAO3, PSMG1, EFNA4, ATP5MJ, E2F3, SEC61A2, TGFBR2, DOK4, HDGFL3, WASF3, PRAMEF11, ARPC3, UBE3C, H2BC8, DHX29, FN3K, CALM3, CDC14B, ZKSCAN4, BCAR3,
KCNJ13, SLC45A2, ANKRD27, PRAMEF12, CYP2C9, EFCAB14, CDKN1C, ART3, KIF14, ATP6V1D, APOA2, H2AZ2, PAFAH1B1, CRYBB1, CLIC3, ESRRA, CDC16, C2CD2, ARL1, GCNT1, ELMO1, GTF2A1, FBN1, HACD3, CYP1A1,
USP22, GK, IKBKB, EIF3G, DBN1, INPP5B, CMA1, TPD52L2, ZSCAN18, ANO10, CDKN1A, GABPA, IHH, DSP, CDH18, GABRG2, ST3GAL5, MMP1, CTTN, CNOT4, ILK, FGF2, CENPA
